# BRD-K49669041_BX-912_BT20_3_h_10_um

Organism: Homo sapiens
Source: Harmonizome dataset LINCS L1000 CMAP Signatures of Differentially Expressed Genes for Small Molecules
Set type: small molecule perturbation
Association: gene-small molecule associations by differential expression of gene following small molecule perturbation
Measurement: gene expression by L1000 assay

Increased expression (38):
- CXCL8 (C-X-C motif chemokine ligand 8)
- FOSB (FosB proto-oncogene, AP-1 transcription factor subunit)
- TUBA1A (tubulin alpha 1a)
- CD163 (CD163 molecule)
- SERPINB9 (serpin family B member 9)
- TNFAIP3 (TNF alpha induced protein 3)
- IER3 (immediate early response 3)
- NFKBIA (NFKB inhibitor alpha)
- OLFM4 (olfactomedin 4)
- RGS2 (regulator of G protein signaling 2)
- BIRC3 (baculoviral IAP repeat containing 3)
- SPP1 (secreted phosphoprotein 1)
- GDF15 (growth differentiation factor 15)
- TOB1 (transducer of ERBB2, 1)
- LAPTM5 (lysosomal protein transmembrane 5)
- ARPP19 (cAMP regulated phosphoprotein 19)
- A2M (alpha-2-macroglobulin)
- HCAR3 (hydroxycarboxylic acid receptor 3)
- BHLHE40 (basic helix-loop-helix family member e40)
- SST (somatostatin)
- TIPARP (TCDD inducible poly(ADP-ribose) polymerase)
- CCL20 (C-C motif chemokine ligand 20)
- EGR1 (early growth response 1)
- MMP9 (matrix metallopeptidase 9)
- SERPINA1 (serpin family A member 1)
- MGP (matrix Gla protein)
- 1060P11.3
- RGS5 (regulator of G protein signaling 5)
- IFI27 (interferon alpha inducible protein 27)
- EREG (epiregulin)
- FAM171A1 (family with sequence similarity 171 member A1)
- GSN (gelsolin)
- BCL2A1 (BCL2 related protein A1)
- AREG (amphiregulin)
- RGCC (regulator of cell cycle)
- ATF3 (activating transcription factor 3)
- TSC22D1 (TSC22 domain family member 1)
- DUSP2 (dual specificity phosphatase 2)

Decreased expression (16):
AZGP1, CBR3, CCNF, CD58, IGFBP5, MAN2A1, NEK7, NRN1, PLK1, POPDC3, SERPINB2, SLC7A11, TCF4, TFAP2C, WNT5A, ZHX2
